Organism: Homo sapiens
Source: Enrichr library LINCS L1000 Chem Pert
Set type: genes differentially expressed after treatment with a drug or compound
Resource: https://clue.io/

Up-regulated or higher (13):
- ALOX5AP (arachidonate 5-lipoxygenase activating protein)
- ARID5B (AT-rich interaction domain 5B)
- CD24 (CD24 molecule)
- CHST2 (carbohydrate sulfotransferase 2)
- FGR (FGR proto-oncogene, Src family tyrosine kinase)
- GPC4 (glypican 4)
- GSTT1 (glutathione S-transferase theta 1)
- LTF (lactotransferrin)
- NRIP1 (nuclear receptor interacting protein 1)
- NTS (neurotensin)
- PLPP3 (phospholipid phosphatase 3)
- SLC11A2 (solute carrier family 11 member 2)
- TXNIP (thioredoxin interacting protein)

Down-regulated or lower (9):
CADM1, DKK3, FABP1, GADD45B, LRRC17, PDGFC, SERPINE1, SLC1A4, WT1

Gene list: LJP007 A549 24H-AT7867-3.33
